CPC017 SKB 24H-lawsone-10.0
Homo sapiens, Enrichr library LINCS L1000 Chem Pert

Set type: genes differentially expressed after treatment with a drug or compound
Resource: https://clue.io/

Up-regulated or higher (55):
ACKR4, ADAMTS8, ADCK2, ARHGAP28, ARHGEF10, ARL4C, ARSD, ART3, ATP6V0E1, ATXN2L, BCKDHB, CASP1, CLN8, COMT, CRTAP, DHRS7, DTNA, DTNB, EIF4E, FKBP1A, GCAT, HAVCR1, IGFBP1, IKZF1, INVS,
ITIH3, KCTD14, KIAA0509, MMP1, MOCS2, NOX4, OGFOD2, PID1, PLSCR2, POLR3F, PPFIBP2, PPIA, PTPN6, RAB2A, RASGRP2, RFX1, RNASEH2A, RNF34, SLC29A1, SLC30A10, SLC38A6, SLC38A7, SNX7, SPINK2, SRCAP,
SYTL2, TARBP1, TMT1A, ULK2, ZNF821

Down-regulated or lower (128):
- ACAT2 (acetyl-CoA acetyltransferase 2)
- ACTG1 (actin gamma 1)
- ADAM17 (ADAM metallopeptidase domain 17)
- ADCY2 (adenylate cyclase 2)
- ADM (adrenomedullin)
- AGPAT5 (1-acylglycerol-3-phosphate O-acyltransferase 5)
- AOX1 (aldehyde oxidase 1)
- AP3S2 (adaptor related protein complex 3 subunit sigma 2)
- APOC4 (apolipoprotein C4)
- APOOL (apolipoprotein O like)
- ARAP2 (ArfGAP with RhoGAP domain, ankyrin repeat and PH domain 2)
- ARID4B (AT-rich interaction domain 4B)
- ASB4 (ankyrin repeat and SOCS box containing 4)
- ASGR2 (asialoglycoprotein receptor 2)
- ASMT (acetylserotonin O-methyltransferase)
- ASRGL1 (asparaginase and isoaspartyl peptidase 1)
- ATG3 (autophagy related 3)
- ATP6V0C (ATPase H+ transporting V0 subunit c)
- ATP9A (ATPase phospholipid transporting 9A)
- ATXN7L1 (ataxin 7 like 1)
- BEND5 (BEN domain containing 5)
- BFAR (bifunctional apoptosis regulator)
- BHMT (betaine--homocysteine S-methyltransferase)
- BIRC2 (baculoviral IAP repeat containing 2)
- BMP3 (bone morphogenetic protein 3)
- BRD4 (bromodomain containing 4)
- BUB1 (BUB1 mitotic checkpoint serine/threonine kinase)
- C6orf62 (chromosome 6 open reading frame 62)
- CACNB1 (calcium voltage-gated channel auxiliary subunit beta 1)
- CALCB (calcitonin related polypeptide beta)
- CALCRL (calcitonin receptor like receptor)
- CAPG (capping actin protein, gelsolin like)
- CCDC25 (coiled-coil domain containing 25)
- CCDC81 (coiled-coil domain containing 81)
- CCL5 (C-C motif chemokine ligand 5)
- CCR9 (C-C motif chemokine receptor 9)
- CDHR1 (cadherin related family member 1)
- CDK2 (cyclin dependent kinase 2)
- CELF2 (CUGBP Elav-like family member 2)
- CERS4 (ceramide synthase 4)
- CFP (complement factor properdin)
- CHD3 (chromodomain helicase DNA binding protein 3)
- CHD7 (chromodomain helicase DNA binding protein 7)
- CHIC2 (cysteine rich hydrophobic domain 2)
- CHRNG (cholinergic receptor nicotinic gamma subunit)
- CLEC11A (C-type lectin domain containing 11A)
- COPS8 (COP9 signalosome subunit 8)
- CPS1 (carbamoyl-phosphate synthase 1)
- CPS1-IT1 (CPS1 intronic transcript 1)
- CREBBP (CREB binding lysine acetyltransferase)
- CSTF2 (cleavage stimulation factor subunit 2)
- DBP (D-box binding PAR bZIP transcription factor)
- DDX19A (DEAD-box helicase 19A)
- DGCR6L (DiGeorge syndrome critical region gene 6 like)
- DHDDS (dehydrodolichyl diphosphate synthase subunit)
- DPT (dermatopontin)
- DSP (desmoplakin)
- DTL (denticleless E3 ubiquitin protein ligase adapter)
- DYRK2 (dual specificity tyrosine phosphorylation regulated kinase 2)
- EHD1 (EH domain containing 1)
- EHMT1 (euchromatic histone lysine methyltransferase 1)
- EIF1AX (eukaryotic translation initiation factor 1A X-linked)
- ELK4 (ETS transcription factor ELK4)
- EPS8 (EGFR pathway substrate 8, signaling adaptor)
- ERLIN1 (ER lipid raft associated 1)
- EXTL1 (exostosin like glycosyltransferase 1)
- FBXO11 (F-box protein 11)
- FMO2 (flavin containing dimethylaniline monoxygenase 2)
- FPR2 (formyl peptide receptor 2)
- FSTL3 (follistatin like 3)
- GABRG2 (gamma-aminobutyric acid type A receptor subunit gamma2)
- GHR (growth hormone receptor)
- GLI2 (GLI family zinc finger 2)
- GRN (granulin precursor)
- GUCY1B1 (guanylate cyclase 1 soluble subunit beta 1)
- GYS1 (glycogen synthase 1)
- HDC (histidine decarboxylase)
- HGFAC (HGF activator)
- IKBKE (inhibitor of nuclear factor kappa B kinase subunit epsilon)
- ITGB3 (integrin subunit beta 3)
- KAT6A (lysine acetyltransferase 6A)
- KNG1 (kininogen 1)
- LAMA3 (laminin subunit alpha 3)
- LINC01565 (long independently transcribed non-coding RNA 1565)
- MAPKAPK5 (MAPK activated protein kinase 5)
- MAPKBP1 (mitogen-activated protein kinase binding protein 1)
- MNAT1 (MNAT1 component of CDK activating kinase)
- MRPS2 (mitochondrial ribosomal protein S2)
- NAXD (NAD(P)HX dehydratase)
- NFE2L2 (NFE2 like bZIP transcription factor 2)
- NPBWR2 (neuropeptides B and W receptor 2)
- NPRL3 (NPR3 like, GATOR1 complex subunit)
- NR2F6 (nuclear receptor subfamily 2 group F member 6)
- NRF1 (nuclear respiratory factor 1)
- NUP133 (nucleoporin 133)
- PCNX4 (pecanex 4)
- PGRMC1 (progesterone receptor membrane component 1)
- PLEKHJ1 (pleckstrin homology domain containing J1)
- PLK1 (polo like kinase 1)
- PMP22 (peripheral myelin protein 22)
- PMPCA (peptidase, mitochondrial processing subunit alpha)
- PNLIPRP2 (pancreatic lipase related protein 2 (gene/pseudogene))
- PSMD4 (proteasome 26S subunit ubiquitin receptor, non-ATPase 4)
- PSME3IP1 (proteasome activator subunit 3 interacting protein 1)
- PTK2B (protein tyrosine kinase 2 beta)
- PYGL (glycogen phosphorylase L)
- QTGAL (queuosine-tRNA galactosyltransferase)
- RACK1 (receptor for activated C kinase 1)
- RARB (retinoic acid receptor beta)
- RBM15B (RNA binding motif protein 15B)
- RBM6 (RNA binding motif protein 6)
- RETREG2 (reticulophagy regulator family member 2)
- SATB1 (SATB homeobox 1)
- SGF29 (SAGA complex associated factor 29)
- SSBP2 (single stranded DNA binding protein 2)
- ST3GAL6 (ST3 beta-galactoside alpha-2,3-sialyltransferase 6)
- STUB1 (STIP1 homology and U-box containing protein 1)
- TEAD3 (TEA domain transcription factor 3)
- TEFM (transcription elongation factor, mitochondrial)
- TIMM17B (translocase of inner mitochondrial membrane 17B)
- TPD52L2 (TPD52 like 2)
- TRAPPC13 (trafficking protein particle complex subunit 13)
- UFM1 (ubiquitin fold modifier 1)
- USP1 (ubiquitin specific peptidase 1)
- WDR83OS (WD repeat domain 83 opposite strand)
- ZNF783 (zinc finger protein 783)
- ZNHIT2 (zinc finger HIT-type containing 2)
- ZSCAN12 (zinc finger and SCAN domain containing 12)
